Organism: Homo sapiens
Source: Enrichr library LINCS L1000 Chem Pert
Set type: genes differentially expressed after treatment with a drug or compound
Resource: https://clue.io/

Up-regulated or higher (111):
ABCC3 ACVR1 ADD3 ADH5 AHNAK2 ANKRD36B ANXA4 ASAP2 ATP6V1E1 ATP9A BHLHE41 BIRC2 BTG1 C14orf132 CAPG CCNG2 CD55 CD63 CD9 CEACAM6 CHI3L1 CLU CST3 CTSA CTSE
CYFIP1 CYP4B1 DAB2 DEFB1 DEPP1 DUSP6 ECM1 FAM3C FN1 FOXO4 GCNT3 GNG11 GOLGA8A GOLGA8B GOLGA8H GPNMB GPR137B GRN GSN HAPLN1 HES1 HNMT HOXA5 HP HS3ST3A1
IDS INSIG2 IRS1 ITGAV KRT19 LCN2 LGALS3 LINC00342 LRRC15 LTA4H LYZ MAFF MEIS1 MFAP5 MLPH MOAP1 MT1M MVP NOTCH2NLA NPC2 NPIPB3 NUPR1 OBSL1 PBXIP1 PERP
PIK3IP1 PLBD1 PPP1R3C PSCA QARS QPCT RAB13 RAP1GAP RETREG2 RGS1 RGS16 RNASET2 S100A11 SDC4 SFRP4 SGK1 SH3YL1 SLC24A3 SNHG32 SOD2 SPATA20 SPP1 SQSTM1 SULT1C2 SYT17
TACSTD2 TCEAL9 TCN1 TUBA1A TUG1 UCP2 VAT1 VNN1 WDTC1 WFDC2 YPEL5

Down-regulated or lower (54):
COTL1, PTGDS, TUSC3, ELOVL5, ENPP2, FGFBP1, SLIRP, KRT17, MCAM, CCNA2, GABPB1, EIF1AX, BIRC5, TCTN1, PRPF4, SRM, CDC20, PUF60, NELL2, GCH1, UBE2S, NAAA, BPHL, S100A2, PHGDH,
HMBS, GAL, FECH, MAL, SUV39H1, POLE2, FASN, MYCBP, SLC7A5, GCLM, TMPO, PLK1, KRT14, PXMP2, KRT10, GRIA2, XPO7, USP13, ECI2, SKP2, MCM4, H2BC12, LSM14A, GPM6B, SCARB1,
CCNF, MAP2K2, PDLIM1, BOP1

Gene list: LJP007 HT29 24H-INK-128-1.11
